CPC012 MCF7 24H-BRD-K31851742-10.0
Homo sapiens, Enrichr library LINCS L1000 Chem Pert

Set type: genes differentially expressed after treatment with a drug or compound
Resource: https://clue.io/

Up-regulated or higher (187):
HTR3A, EPB41L1, GADD45A, BCL7C, PLPBP, EN2, NOTCH1, RAB3GAP2, DLGAP1, MAP2K2, CACNA1F, PTPRF, ENSA, TDRD3, DDR1, CAPRIN1, ANP32A, CCNA1, NRXN2, PTK2B, NOP14-AS1, PPP6R1, NPAS2, LOC145678, FSHR,
VWA7, KLHL35, ADAM23, CDK10, TCP10L3, FRS2, ABCA6, PPP1R3D, PPP2R3B, EPS8L1, MTMR7, P2RX5, IL27RA, ZWINT, NFIB, FAM234B, CTSB, CNPPD1, CRYGB, ARHGAP22, NEU2, OGFRL1, NPM1, CTBP2, BIN3,
SMC1A, ZC3H7B, CCND2, CRH, ETV2, ABCC6, PLS1, CDKN2D, ARHGAP19, LIMCH1, SNX6, RPS16, LHX3, TBC1D1, TAF9B, DNMT3L, AKR1C2, LHCGR, AURKA, CFH, HAB1, WWC2, CHD5, NOTCH2, COL1A1,
CALU, PLA2G2E, PIN1P1, MARF1, HIC2, AKR1C3, VAMP2, ABCA5, EDA, IGFALS, PLCE1, ATP6V0A1, ADRA1A, ALDH1A2, ISG20L2, C1QB, CTNNA1, MEIS3P1, PDE6G, ATRX, BFSP2, GUCY1B2, ARHGAP12, NCR3, RABL6,
XK, RASA1, GDF10, ADCYAP1, SPP1, AKAP9, NBR1, LAMP2, SRCAP, CHERP, CHRD, CLU, ADA, ATP6V0E1, KDM4A, MACROH2A1, MXI1, DR1, GSC2, IGF2R, ITGB4, GALR2, ZWILCH, H2AX, WASHC3,
BAP1, DSG2, PTPN21, SLC17A7, PTMA, COPS7B, PID1, APOA1, KCTD14, EDEM3, B9D2, EDEM2, CD164, BEST2, PDE3B, PPIG, DCTD, ZNF816, PRAMEF11, AGPAT4, CRYGC, STUM, HAVCR1, CEP68, ABCC3,
LIG3, COCH, ZNF492, PKP3, NEMP1, DST, CCNA2, CEP85, LETM1, LAMA1, ECEL1, CCDC144A, KRAS, KAT8, FBXO24, PATJ, IFT122, PNP, CACNA1D, EI24, BMP15, NOX4, FAM174C, ATP6V0A2, CHIT1,
MIA2, DHRS12, CD44, KCNF1, FSHB, KATNA1, KDM4C, ARID1A, GRK6, EPHA3, C1QA, GHR

Down-regulated or lower (163):
EEF1D, MNAT1, APAF1, GLOD4, HLTF, CD3G, LINC01558, ASMT, PVRIG, RAB3GAP1, CNTN2, NALF2, TOP2A, ICA1, ATG2B, PIGB, NUP93, DCAF7, CRYBB1, TMCO1, MSH6, GAR1, ATP2A3, DDX43, DUSP3,
EXOSC4, CROCC, FGFR2, SATB1, ZRSR2, CD47, JMJD6, CHD7, ZNF839, POLR1HASP, FPGT, TCERG1, NOSIP, NUSAP1, ARRB2, CENPC, FUBP1, HLA-DRA, ZNRF4, EPS8L3, ARF1, CCHCR1, ZNF84, CAPZB, ATP2C1,
DBP, DNAH17, CAPNS1, BLK, DAXX, ZNF93, DMP1, GCNT1, CYP1A1, FCAR, GNPDA1, HADH, RBM15B, SUPV3L1, LINC01565, ADD3, MACF1, PHGDH, ZP2, ASGR2, CAPRIN1, SMNDC1, ZMYM2, EDA, ARHGAP35,
ARIH2, FAM13A, ADGRB1, ACTN4, TPD52L2, AARSD1, CALR, TCEA2, DSP, PLOD3, FBRS, POP4, BSPRY, ANKRD36BP2, DOK2, EIF4A1, ELK4, HHEX, ATP6V1D, STAT5B, AGK, GPR161, ZNHIT1, ALDOA, PLK1,
ZSCAN12, FBXO11, COA1, FKBP4, USP14, ZPBP, CD4, FBLN2, CDKN1A, CADM4, ARAP2, CRYZ, MYL9, EIF1, EML3, BRCA2, ZSCAN16, ATP9A, ANXA2, DNAJC4, SHB, CTRL, GNPAT, PSMC6, ADAM5,
ARHGAP25, GABRR2, HCG4, EED, GGCX, GUCY1A2, CHRNA4, AMPD3, ID2, TIMM17B, HLA-DMA, DEGS1, ACTR5, HEG1, POLD4, STEAP1B, EFCAB14, ZYX, HLF, CALML3, ZZEF1, SYNE2, CAPN2, HOOK1, AASDHPPT,
DSCC1, CHD3, SLC25A46, HFE, FRZB, ELF5, AMD1, TRAPPC6A, OXA1L, AOX1, SKIC2, CLCA1, ALDOC
